Organism: Homo sapiens
Source: Harmonizome dataset LINCS L1000 CMAP Signatures of Differentially Expressed Genes for Small Molecules
Set type: small molecule perturbation
Association: gene-small molecule associations by differential expression of gene following small molecule perturbation
Measurement: gene expression by L1000 assay

Increased expression (36):
DSP, FGFR3, NIBAN1, KRT15, BASP1, ITM2A, AKR1C2, HCAR3, UCHL1, NELL2, C5, FAS, ZIC1, OLFM1, TFPI2, PTGS2, PDGFD, 1060P11.3, IFITM1, AKR1C1, FGG, TNFAIP6, IFI44L, CCL5, SFTPA2,
VCL, SPINK5, SLAMF7, SFTPC, TUBB2A, AQP3, SLPI, A2M, CYP4B1, CEMIP, SCGB1A1

Decreased expression (23):
AMIGO2, CDC20, CDKN3, CLDN3, COTL1, CPB1, EFEMP1, ELANE, ELOVL1, GATA6, H2BC8, JADE2, KRT6B, PDZK1, PLAT, PMP22, PRKACB, PROM1, SATB1, SFRP1, SHB, TMEM158, ZNF91

Set: BRD-K02708799_GSK-1059615_SKBR3_24_h_0.12_um
